CPC019 MCF7 6H-BRD-K61105081-10.0
Homo sapiens, Enrichr library LINCS L1000 Chem Pert

Set type: genes differentially expressed after treatment with a drug or compound
Resource: https://clue.io/

Up-regulated or higher (77):
GRM4, NR0B1, DKFZP434A062, DDX31, FOXI1, RETREG2, CAPRIN1, SGF29, PRKCI, DTL, ALOX5AP, NRIP3, KRIT1, ADCK2, CHRNA2, PSMB10, GAR1, ACOX1, GYS1, GCLC, TM4SF1, NUP153, ADD3, FRMPD4, COX7B,
GLRX, NAV2, AP1S1, AOX1, COX7A2, CYP39A1, CD93, BICD2, NUSAP1, IGFBP6, LYRM1, IGHM, EHD1, CPNE3, CACYBP, ULK2, GOLGA2, EHMT1, NALF2, ALDH18A1, GAPDH, GJB3, LRPAP1, ANGPT2, ACSL5,
IFI44L, ACYP2, FUBP1, BRCA2, AP1S2, AMOT, OLFML2B, AHCYL2, TNPO2, TCF3, PRAMEF11, PRMT8, MTCL1, ADAR, GNAQ, ACAA2, YRDC, BLOC1S1, KLHL26, PTK2B, IL16, CARMIL1, GPRASP3, IL6ST, CFH,
ATP2A3, CCL5

Down-regulated or lower (29):
AIF1, ASCL2, ASCL3, BTF3P11, C6orf62, CD40, CENPS, COL2A1, FKBP4, GINS2, HBB, HEMK1, IARS2, LPGAT1, MMP2, NCKAP1, NOSIP, PCLAF, PLXNA1, PLXNB1, RFPL2, RFX1, SLC22A1, SLC29A1, SPEN,
SPPL2B, SQLE, SRGN, STAT3
